Organism: Homo sapiens
Source: Enrichr library RummaGEO DrugPerturbations 2025
Set type: genes differentially expressed after treatment with a drug or compound
Resource: https://rummageo.com/

Up-regulated or higher (1441):
AAMP, AAR2, ABAT, ABCD1, ABHD13, ABHD14A, ABHD4, ABR, ABRAXAS2, ABT1, ACBD3, ACD, ACOX3, ACP5, ACSF2, ACSL5, ACTR8, ACVRL1, ADAT3, ADGRE2, ADGRE5, ADI1, ADNP, ADNP2, ADORA2B,
ADPGK, ADPRS, ADRM1, AEN, AFG2B, AHNAK, AK1, AKR1B10, ALDH1A1, ALG1, ALG11, ALG12, ALG2, ALG3, ALKBH1, ALS2, AMBRA1, AMN1, ANKRD33, ANKRD35, ANKRD55, ANXA2, ANXA4, ANXA5, AP1M1,
AP5B1, APOL1, APOL2, APOL3, APOL4, APPBP2, ARAP3, ARCN1, ARF4, ARFGAP3, ARFIP2, ARHGAP25, ARHGAP35, ARHGEF10, ARHGEF18, ARID5A, ARL11, ARL16, ARL2BP, ARMCX2, ARMCX3, ARMCX5-GPRASP2, ARMCX6, ARPC2, ARRB1,
ARRDC2, ASB6, ATF4, ATG101, ATG12, ATG13, ATMIN, ATP6V0A2, ATP6V0B, ATP6V0D1, ATP6V1C1, ATP6V1D, ATXN7L3, AUP1, AVPI1, B2M, B3GNT8, B3GNT9, B4GALT4, B4GALT5, BABAM1, BAD, BAG1, BAG5, BAIAP2,
BATF, BATF2, BAX, BBS12, BCAP31, BCAR1, BCAS1, BCDIN3D, BCKDK, BCL2L2-PABPN1, BCL7B, BET1L, BEX5, BHLHE40, BIN1, BLCAP, BLOC1S1, BLOC1S3, BLTP2, BMF, BNIP3, BOD1, BOLA2-SMG1P6, BOLA2B, BPGM,
BRD3OS, BRF2, BRMS1L, BTN2A1, BTN3A2, C11orf68, C12orf43, C12orf57, C14orf119, C19orf12, C19orf47, C19orf81, C1D, C1GALT1C1, C1orf122, C1orf52, C1R, C2orf72, C3AR1, C3orf62, C6orf47, C6orf62, C6orf89, C8orf58, C8orf76,
CABLES2, CACFD1, CADM1, CALR, CALU, CAMK2G, CAMKK1, CAND1, CANT1, CAP1, CAPN2, CAPN6, CARD19, CASC3, CASP8, CAVIN1, CAVIN2, CCAR2, CCDC107, CCDC116, CCDC117, CCDC127, CCDC174, CCDC28B, CCDC8,
CCDC86, CCDC9, CCNYL1, CCRL2, CD19, CD22, CD276, CD2BP2, CD52, CD53, CD63, CD68, CD79B, CD82, CD86, CD9, CDA, CDCP1, CDK2AP1, CDK2AP2, CDK5, CDKL2, CDKN2AIP, CDR2, CEACAM19,
CEBPE, CEBPZ, CEMIP2, CEP89, CFAP184, CFL2, CHD8, CHERP, CHKA, CHMP1A, CHMP1B, CHMP5, CHMP7, CHP2, CHPF2, CIB1, CIZ1, CLCF1, CLIC1, CLINT1, CLIP2, CLN3, CLPTM1, CLPTM1L, CLSTN1,
CLU, CMTM1, CNN1, CNPY2, CNPY3, CNTNAP4, COA3, COG3, COG6, COG7, COL6A3, COLEC12, COMMD5, COMMD9, COPA, COPB1, COPB2, COPE, COPG1, COX7A1, CPPED1, CPTP, CRCP, CREB3L1, CREB3L3,
CREB3L4, CREM, CRIPT, CRKL, CRYZ, CSAG3, CSF1, CSRNP2, CST7, CSTF1, CSTPP1, CTDNEP1, CTDP1, CTNNB1, CTNS, CTSA, CTSB, CTSD, CUEDC1, CUTC, CXCL1, CYB561, CYB561D2, CYB5R1, CYP26A1,
DAD1, DAPK3, DAXX, DAZAP2, DCLRE1C, DCT, DDA1, DDR1, DDX19A, DDX20, DDX23, DDX3X, DEDD, DEDD2, DEPP1, DERL2, DGUOK, DHDDS, DHRS3, DHX16, DIO3, DIPK1A, DIPK1C, DIS3, DLX2,
DMAC2, DMTN, DNAAF19, DNAH10, DNAJA1, DNAJA4, DNAJB1, DNAJB2, DNAJB5, DNAJB9, DNAJC14, DNAJC2, DNAJC3, DNASE1L1, DNLZ, DNPEP, DNTTIP2, DOLK, DPF2, DPH2, DPH3, DPM2, DPP3, DPP9, DPY30,
DRAM1, DRG2, DSN1, DSTN, DUOXA2, DUSP13A, DUSP3, DUSP5, DVL3, DYRK2, E2F4, EAPP, ECD, ECM1, EDAR, EDC3, EEF1AKMT4, EEIG1, EFCAB14, EGFL7, EHD1, EHD2, EHMT2, EIF2B4, EIF4E2,
EIF4G1, EIF4G3, EIF5, EIF6, ELMO2, ELOB, ELOVL1, ELP5, EMC3, EMP3, ENPP3, ENTPD7, EPB41L1, EPC2, EPHX1, ERCC3, ERGIC3, ERLEC1, ERP44, ESS2, EVA1B, EVI2A, EVI2B, EXOC6, EXOC7,
EXOSC4, EXTL3, FADD, FAM114A1, FAM117A, FAM13B, FAM174B, FAM177A1, FAM217B, FAM50A, FAM8A1, FASTKD5, FBN2, FBXL19, FBXL3, FBXL5, FBXO17, FBXO2, FBXO33, FCGR1A, FCGRT, FERMT3, FGF23, FGF8, FGGY,
FGR, FICD, FKBP14, FKBPL, FLAD1, FLII, FLNA, FLYWCH1, FNDC10, FNDC4, FNIP1, FOLR2, FOSL1, FOSL2, FOXA3, FOXC2, FRMD1, FRMD8, FSCN1, FSTL4, FTH1, FTL, FTSJ3, FUNDC2, FURIN,
FYB1, GABRQ, GADD45G, GALE, GALK2, GALNT6, GAS2L1, GATAD2B, GBA1, GCLM, GCNT2, GCSAML, GDF11, GEMIN4, GEMIN6, GET3, GGA2, GGCX, GIMAP5, GIPC3, GIT1, GLDN, GLIPR1, GLIS3, GLMP,
GLRX, GLT8D1, GMPPB, GMPR2, GNAI2, GNL3, GNPDA1, GNPTAB, GNS, GOLGA3, GOLGA8B, GOLM2, GOLPH3L, GORASP2, GOSR1, GOSR2, GPANK1, GPAT3, GPAT4, GPATCH1, GPATCH3, GPHRA, GPKOW, GPR158, GPR161,
GPR176, GPR32, GPRC5C, GPSM3, GPX5, GRIN2D, GRINA, GRK5, GRN, GSN, GSR, GSTM3, GSTM4, GTF3C2, GTF3C4, GUCD1, GYS1, HACD3, HAPLN3, HARBI1, HBE1, HBG2, HBP1, HCLS1, HDAC3,
HDAC5, HERC4, HEXB, HEXIM2, HGD, HIPK4, HLA-C, HLA-E, HM13, HMGXB3, HNMT, HNRNPC, HNRNPH2, HOMER3, HOXC13, HOXC6, HPCAL4, HPS5, HPS6, HR, HSCB, HSD11B1, HSD17B14, HSD17B4, HSD3B7,
HSP90B1, HSPA1A, HSPA5, HSPA6, HSPB1, HSPH1, HTATIP2, HTRA3, HVCN1, ICAM2, ID2, IER3, IER3IP1, IER5, IFI16, IFI27L2, IFITM3, IFNGR1, IFT20, IKBIP, IKBKE, IL10RA, IL13RA1, IL17RC, IL18,
IL18RAP, IL21, IL27RA, IL9R, ILK, ILRUN, IMPDH1, ING4, INTS4, IP6K1, IQCE, IQGAP1, IRAG1, IRF2, IRF2BP1, IRF7, IRS2, ISG15, ISG20L2, IST1, ITPKC, IWS1, JADE2, JMJD4, JMJD6,
JMJD8, KBTBD2, KBTBD4, KBTBD7, KCNAB2, KCNG2, KCNJ2, KCNN4, KCTD11, KCTD2, KCTD21, KDELR1, KDELR2, KDELR3, KDM3A, KIAA0319, KIAA0513, KIAA0930, KIAA2013, KIF3B, KLHL21, KLHL22, KLHL24, KLHL4, KRT17,
KRT18, KRT19, KRT8, KTI12, L3MBTL2, LAMB3, LAPTM4A, LASP1, LECT2, LEMD2, LFNG, LGALS1, LGALS3, LGALS3BP, LGALS8, LHFPL2, LIMK1, LIN52, LMAN2L, LMNA, LNP1, LPAR5, LPCAT1, LPXN, LRG1,
LRP10, LRP12, LRR1, LRRC25, LRRC41, LRRC4B, LRRC59, LRRC8A, LSG1, LTBP3, LTBR, LTF, LY96, LYPLA2, LYSET, MACO1, MAD2L1BP, MAGEA12, MAGEA9B, MAGEB1, MAGEB2, MAGEC1, MAGED2, MAGEH1, MAJIN,
MAN2B1, MAN2B2, MANF, MAOA, MAP1S, MAP3K11, MAP7D1, MAPK1IP1L, MAPK8IP2, MAPKAPK2, MARCHF7, MARVELD1, MAVS, MBD4, MBOAT7, MCAM, MCEE, MCM5, MCOLN1, MCPH1, MCRIP1, MEA1, MEAK7, MED10, MED18,
MED27, MED29, MED31, MED8, MEIS3, MEPCE, METTL13, METTL2A, METTL8, MFAP1, MGAT4B, MGST3, MICALL1, MIER2, MILR1, MINAR1, MINDY4, MIS12, MKRN1, MLEC, MLF2, MLKL, MMP24OS, MMRN2, MNDA,
MOAP1, MOB2, MOB3A, MOB3C, MOCS3, MOGAT1, MOGAT3, MORF4L2, MOSPD3, MPDU1, MPHOSPH10, MRPL17, MRPL43, MRPL46, MRPL52, MRPS11, MS4A2, MSRB1, MTCH1, MTFR1L, MTMR14, MTMR4, MTRF1L, MTX1, MUL1,
MVP, MXD4, MXRA7, MYDGF, MYEOV, MYL6B, MYL9, MYNN, MYOC, NAA38, NAA60, NAB2, NAGPA, NANP, NANS, NAPG, NAT8, NCF2, NCKAP5L, NCR3, NDRG2, NDUFAF1, NEFH, NELFE, NFATC3,
NFIL3, NFKBIA, NFKBIE, NFX1, NGDN, NHLRC4, NINJ1, NINJ2, NIPAL4, NLRC4, NLRP11, NLRP4, NMNAT1, NMT1, NMT2, NOMO2, NOP2, NOTCH1, NPL, NPLOC4, NQO1, NR1D1, NRBF2, NRBP1, NRIP3,
NSFL1C, NSMCE3, NT5DC2, NTRK1, NUB1, NUBP2, NUP62, NUTM1, NYNRIN, OAF, OAZ2, OBI1, OCEL1, ODAD2, OPA3, OPRL1, OPTN, OR1L8, OR8G5, ORAI2, ORMDL2, ORMDL3, OS9, OSBPL2, OSER1,
OSGEPL1, OST4, OSTC, OTUB1, OTUD5, OTULIN, P3H3, P4HA2, PACS1, PAF1, PAGE1, PAGE5, PALB2, PANX3, PAQR7, PARP14, PARP4, PATL1, PATZ1, PCBP1, PCDHGA5, PCGF1, PCIF1, PCYOX1, PDE4A,
PDIA3, PDIA4, PDIA5, PDLIM4, PDXDC1, PDXK, PEAK3, PEAR1, PELI2, PELI3, PELO, PGF, PGM3, PHACTR1, PHF23, PHGDH, PHLDA2, PHRF1, PI4K2A, PIAS1, PIAS4, PIK3C3, PIK3CG, PIM2, PIM3,
PIP4K2C, PITHD1, PITPNM1, PJA2, PKM, PLAA, PLBD2, PLCD3, PLCL2, PLD3, PLEKHA4, PLEKHA6, PLEKHF1, PLEKHO1, PLEKHO2, PLIN2, PLIN3, PLOD1, PLPP2, PLPPR2, PNKD, PNMA1, PNMA8A, PNPLA6, POC5,
POLD4, POLR1D, POLR2B, POLR2C, POLR3H, POMGNT1, POMZP3, POPDC3, PPARA, PPIB, PPIF, PPM1N, PPP1R11, PPP1R18, PPP6R1, PPT1, PPY, PRAG1, PRAME, PRCC, PRDM10, PRDX1, PRDX4, PREB, PREX1,
PRICKLE3, PRKCA, PRKCB, PRKCD, PRMT2, PRMT5, PROCR, PROP1, PRPF38A, PRPF4, PRPF6, PRR14L, PRR19, PRR20G, PRRC1, PSEN1, PSENEN, PSMA1, PSMA5, PSMB4, PSMC2, PSMC5, PSMC6, PSMD13, PSMD3,
PSMD4, PSMG3, PSPN, PTGDR2, PTGS1, PTPN1, PTPRJ, PTRH2, PUF60, QDPR, R3HCC1, RAB11FIP5, RAB13, RAB22A, RAB29, RAB2A, RAB33A, RAB3B, RAB5B, RAB5C, RAB5IF, RAB9A, RABAC1, RABGEF1, RAD18,
RAET1G, RAMAC, RANBP3, RAP1GAP, RARA, RARS1, RARS2, RASA3, RASA4, RAVER1, RBM12, RBM22, RBM23, RBM4, RBMXL1, RCN3, REEP5, RELA, RELB, RELT, RENBP, REPIN1, RER1, RETREG2, RETREG3,
REXO2, REXO5, RFPL4B, RGS19, RHBDD2, RHOB, RHOC, RIC8A, RILPL1, RINT1, RIOK2, RIPK1, RNASE1, RNASE7, RND2, RNF113A, RNF114, RNF145, RNF149, RNF181, RNF185, RNF19B, RNF25, RNF31, RNF39,
RNF4, RPL22L1, RPN1, RPP38, RRAD, RRAGA, RRAGC, RRAS, RRBP1, RSAD1, RSBN1L, RTF2, RUNDC1, RUNX1T1, S100A13, S100A9, S100Z, S1PR2, S1PR5, SACK1G, SACK1H, SAFB, SAP30BP, SAR1A, SART1,
SAT2, SCAF1, SCAMP2, SCAMP3, SCAMP4, SCAND1, SCYL1, SDC4, SDCBP, SDF2, SDF2L1, SDHAF2, SEC13, SEC22A, SEC22B, SEC23A, SEC23IP, SEC24A, SEC24B, SEC24C, SEC24D, SEC31A, SEC61A1, SEC61B, SEC61G,
SEC62, SELENOK, SELENOM, SELENOS, SELPLG, SENP5, SERF2, SERTAD3, SETX, SF3B2, SF3B4, SFTPA2, SFXN3, SFXN5, SH3BGRL3, SH3BP5, SH3BP5L, SH3GLB1, SHB, SHKBP1, SHLD3, SHQ1, SIGLEC8, SIPA1, SIRT4,
SLC10A3, SLC13A3, SLC15A4, SLC17A5, SLC17A7, SLC20A1, SLC24A4, SLC25A18, SLC25A44, SLC31A2, SLC33A1, SLC35A2, SLC35B1, SLC35C1, SLC35D2, SLC35E1, SLC35E4, SLC35H1, SLC38A12, SLC38A3, SLC38A7, SLC39A1, SLC39A13, SLC39A6, SLC39A7,
SLC39A9, SLC43A2, SLC45A3, SLC46A1, SLC48A1, SLC4A1, SLC4A1AP, SLC52A2, SLC61A1, SLC66A1, SLC7A6, SLC7A6OS, SLCO2B1, SLU7, SMARCA1, SMCR8, SMG8, SMYD5, SNAP47, SNX19, SNX29, SNX33, SORBS1, SORCS1, SOSTDC1,
SP100, SP6, SP8, SPART, SPATA2L, SPATA45, SPATS2L, SPEF2, SPHK1, SPI1, SPINT1, SPNS1, SPRING1, SPSB2, SPTY2D1, SQOR, SQSTM1, SRC, SRD5A2, SREK1IP1, SRGN, SRP19, SRP54, SRP68, SRPRA,
SRPRB, SRRM5, SSC4D, SSH1, SSR1, SSR3, ST6GALNAC4, ST6GALNAC6, STAM2, STARD10, STARD3, STAT1, STK38, STT3A, STX18, STX3, STX4, STX5, STXBP3, STYXL1, SULT1A1, SURF4, SYS1, SYT3, SYVN1,
TAB2, TACR1, TADA2B, TAF1B, TAF5, TAF7, TAMALIN, TANGO2, TAPBP, TBC1D10A, TBC1D10B, TBC1D13, TBC1D16, TBC1D2, TBC1D25, TBCC, TBL2, TBXAS1, TCEAL7, TCEAL8, TCEAL9, TCTA, TDRD7, TEAD3, TENT5B,
TERF2, TESK1, TEX10, TEX19, TEX264, TFG, TFIP11, TFPT, TGFB1, TGIF1, THUMPD2, TIMM10B, TIMM29, TIMP1, TIPE2, TM2D2, TM9SF1, TM9SF4, TMED2, TMED3, TMED7-TICAM2, TMED9, TMEM102, TMEM115, TMEM126A,
TMEM127, TMEM156, TMEM158, TMEM179B, TMEM208, TMEM214, TMEM219, TMEM233, TMEM243, TMEM255B, TMEM263, TMEM273, TMEM59, TMEM59L, TMEM74, TMEM86A, TMEM87A, TMF1, TMPRSS12, TMSB10, TNFAIP1, TNFAIP8L2-SCNM1, TNFRSF12A, TNFSF9, TNIP1,
TNIP2, TNXB, TOB1, TOM1, TOMM34, TOR1A, TOX4, TP53INP1, TP53RK, TPM4, TPRG1L, TRAF4, TRAFD1, TRAM1, TRAM2, TRAPPC3, TREM1, TREML2, TRIM13, TRIM16, TRIM21, TRIM27, TRIM38, TRIM47, TRIM5,
TRIM55, TRIM8, TRIP4, TRIP6, TRMO, TRMT61A, TRPV1, TRPV2, TSC22D4, TSEN34, TSKU, TSLIG2, TSPAN31, TSPAN9, TSSC4, TSTD1, TTC1, TTC17, TTC3, TTC39A, TTC4, TTI2, TTLL4, TTYH2, TTYH3,
TUBA1A, TUBA3C, TUBA4A, TUBA4B, TUBAL3, TUBB2A, TUBB4B, TUBB6, TUSC2, TVP23C-CDRT4, TWNK, TXN2, TXNDC11, TXNDC15, TXNDC5, TXNL1, TYRO3, U2AF2, UBAP1, UBC, UBE2A, UBE2D4, UBE2Z, UBL4A, UBL7,
UBN1, UBQLN2, UCK1, UEVLD, UGCG, UGDH, UNC119, UNC13D, UNC45A, UNC50, UQCC4, USO1, USP11, USP14, UTP25, UTP3, UXT, VAC14, VAMP8, VASN, VAT1, VCP, VCX, VDAC2, VEZF1,
VIRMA, VMA12, VPS11, VPS18, VPS33B, VRK3, VSTM4, VWA5A, WASHC2A, WASHC2C, WBP1L, WBP2, WDR46, WDR53, WDR81, WRAP53, XAB2, XBP1, YAF2, YIF1A, YIPF2, YIPF3, YIPF5, YKT6, YPEL3,
YPEL5, YTHDF1, YTHDF2, ZBTB42, ZBTB49, ZBTB7A, ZBTB7B, ZC3H18, ZC3HAV1, ZC3HC1, ZCCHC10, ZCCHC17, ZDHHC18, ZDHHC24, ZDHHC7, ZDHHC9, ZER1, ZFP36L2, ZFPL1, ZFPM1, ZFYVE1, ZFYVE19, ZFYVE26, ZKSCAN4, ZNF165,
ZNF212, ZNF229, ZNF263, ZNF267, ZNF3, ZNF324, ZNF34, ZNF346, ZNF358, ZNF385A, ZNF398, ZNF410, ZNF469, ZNF526, ZNF557, ZNF574, ZNF579, ZNF593, ZNF622, ZNF628, ZNF629, ZNF652, ZNF668, ZNF70, ZNF705G,
ZNF746, ZNF747, ZNF75D, ZNF768, ZNF790, ZNF823, ZNF865, ZNHIT1, ZNHIT2, ZNRD2, ZSCAN20, ZSCAN21, ZSWIM1, ZSWIM3, ZSWIM7, ZYX

Down-regulated or lower (609):
IKZF4, NFATC2, POTEM, RUMY1, ATF7, SYDE2, RIDA, PRCD, ZBTB44, FSIP2, TNS4, SLC25A34, RUMY4, ZFPM2, GTF2IRD2B, NIPA1, C12orf71, LMBR1, AGO2, MAP3K5, CCDC61, TCF12, STARD9, SNRNP200, XRCC2,
STRA8, NSD2, NUDT13, GABBR1, MLXIP, OR52A5, TPCN2, STK39, MAML2, CDC42BPA, KLHL32, MYO18A, MARCHF6, TCEANC2, PRR36, TADA2A, POTEE, GRHL1, ATG2B, OGDHL, AKAP11, WDR91, LEF1, INTS6L, ARMC3,
EPHX2, IZUMO1, GAGE12E, CLASP1, OR4E1, ZNF320, NEK8, CSPP1, INVS, MAP1B, PPCDC, MTHFD2L, FAM185A, HOXB8, H2AC11, ZNF714, SH3BP2, WDFY4, ZSCAN30, NLRP6, H2BC21, SENP7, ISL2, ZNF736, EZH2,
ADGRG6, MYH10, NPHP3, SEMA4C, ZNF573, CYB5R5, HAND2, RUMY3, EREG, YTHDC2, LTB4R, XPO1, MKI67, ZNF678, LRRD1, RUMY2, MMS22L, CCDC188, NFKB1, WNK4, HNRNPU, MVK, PER2, MRPS25, POTEF,
CYP2D7, AQP10, NHLRC2, TNIK, PLEKHH1, DSC3, RNF217, E2F7, TBCK, TTC21B, CLCNKB, KIF23, SH2D3A, TRIM14, RBMS2, ATF7IP2, JAK2, ATP11C, REDIC1, DOCK7, FKTN, GOLGA1, KAT2B, RCOR1, PCID2,
ARHGAP33, ANKRD20A1, SFI1, TEAD1, ITGA4, SHROOM3, THRB, SH2D1B, PCDHGC3, NALF1, NMNAT3, EVL, ZHX3, HTR1F, PDE3B, ASL, GFPT1, PSMG4, CLTCL1, ADD2, TLCD4-RWDD3, ZNF891, MAP3K4, CENPE, CHML,
GLUL, SLC35D1, BBS5, XYLT1, E2F8, NLK, FLACC1, C1GALT1, TLR2, MGLL, LONRF2, DOCK4, RBM47, ITPR1, CERKL, NHLRC3, PRPF40B, TSEN2, SOX5, PARP15, AP3M2, TXNIP, NUDT17, FGFR4, FANCL,
ZNF107, RAD52, C1orf226, NEXN, TICRR, ANAPC4, ZNF609, IQGAP3, KEL, MAGEB10, AASDH, GFI1B, COX6B2, RORA, ZBTB37, TTBK2, OR2B6, ICA1L, DEPDC1, TUBE1, ATP11A, SLC37A4, HOOK1, CTXN1, CLASP2,
FCHO1, IGFBP2, HSD17B7, WDR27, LEPROT, PKLR, MAST4, NHSL1, NFYB, INTS9, XYLB, KIAA0586, POLR2J2, IKZF3, SAPCD1, SPRED2, ATRX, R3HDM2, B3GALT9, IQSEC2, ROGDI, CEP120, CNKSR2, CEP295, HMGN5,
STRIT1, TRIM66, AMMECR1, DICER1, DNAH14, ZNG1C, TMEM63B, THOC1, ACTR6, DENND1B, FUT1, FAM120A, MTR, ATP2B1, BRIP1, RWDD3, CENPI, TDRKH, RALGAPA2, FAM184A, TMEM79, NOX5, CRHR2, KLF10, SEPTIN1,
CHD7, ANKFY1, OGT, BRWD3, ATP11B, TAB3, TTLL6, ZMYND8, ADGRB3, ANKRD36, NCAPD3, MAGOHB, CDC7, POTEI, NSUN6, TMPRSS9, DCAF17, NOPCHAP1, DOCK9, TCHP, AP1S3, MVD, CNKSR3, KRTCAP3, SRD5A1,
CEP164, MICAL3, CDK6, RPS6KA3, RSF1, MNS1, ZNF730, MYO5B, PALS2, USP49, ZFHX4, ANKRD26, PFAS, GNAQ, TAF1, PEDS1, FUS, TF, CR2, RAB3GAP1, POF1B, ZNF431, MTHFSD, LHX4, SMC4,
BAZ2B, SESTD1, FCSK, H4C15, NFIA, CAMKMT, GDA, ENTPD5, NUDT4B, RIC1, ERBIN, SLIT2, SEC14L3, TIA1, IGF1R, CHRNA2, NR6A1, PM20D2, ABCC9, MTERF2, MFSD2B, TKFC, DZIP3, PIEZO1, PLA2G6,
THOC2, ROCK1, DCHS2, CR1L, PABPC1L, TAF15, MAN2A1, C10orf95, ARHGAP11A, DAZAP1, ICAM5, ZWINT, PDZD8, CLEC9A, FAM149B1, CENPF, ESPL1, GOLGA6L9, GDPD1, ENOSF1, DCUN1D4, PFKFB2, KDM4C, HMBOX1, MTBP,
PIGO, ADAT2, KLHL27, PCYOX1L, NFIB, VWDE, ASAH2B, WDR35, ATP8B3, ADAMTSL4, LETM1, MIDEAS, PLXNC1, ZNF311, USP13, NCR3LG1, DNAJC6, INCENP, ZNF681, GAPDHS, OGA, FAR1, NOS1AP, KRIT1, ASCC3,
TET2, HEMK2, COL6A5, MYO1H, H2BC4, GLYAT, UBA6, CR1, SCN4A, SKA1, PRKDC, KLF9, FGF13, SMIM5, FBXO3, PLEKHG4, CDCA7, RASIP1, RASGRP1, KNL1, TERT, SYNGAP1, OSBPL6, FAM86B2, SMARCA2,
CEP44, DCBLD2, KDM4A, CTNND1, SLC25A36, PIF1, PTCD2, WIPF3, FUT7, PLCB4, IL40, KCNT2, ERN1, SCAI, ASB1, MRE11, ZNF391, ZNF397, DOP1A, MTG1, ZNF772, PPM1L, GAS2, TMCO6, DHRS11,
MYO9A, ACLY, ZNF782, PLAG1, MOB1B, BMX, ARHGEF39, CDH8, MYLK3, DCST1, ADGRV1, LARP1, ABHD14B, EXOG, DNA2, CIP2A, H2BC11, PTPDC1, C5orf63, RBM41, NAPEPLD, HNRNPD, RIMS2, PSRC1, DCAF8L2,
GPR63, FAM241A, SCART1, CEL, POU4F1, LSM11, ZNF711, TRAPPC6B, MAGI3, LCNL1, PLCD1, OR2J3, NUP210, FGFR3, TMPRSS4, SH3BGRL2, OTUD6B, SFMBT2, KNTC1, FAM76B, FAM86B1, VPS13D, WWC1, DHDDS, SAGE1,
RIPOR3, POTEC, MIB1, D2HGDH, H2BC17, KMT5A, ZNF649, C21orf58, MYO15B, USP44, CEP85L, VARS1, MTCL3, CCDC14, SYTL1, CACNB2, NME9, PREX2, ITPR3, ZFP69B, KSR1, RBP5, RTEL1, STAT5B, GNG2,
PCDH11Y, DNAAF9, BCL11B, ZC3H6, TCAF2, ABO, SOX6, RELN, DNMT1, BLTP3A, RAB3IP, BCS1L, KCNC3, GNG5B, MINDY4, RAB27A, AKTIP, ARRDC4, MAP3K1, CNOT6L, DENND6B, SUN1, OSBPL3, RAD51AP1, LTBP1,
FAM135A, ADAMTS3, MLXIPL, PDE7A, CLSTN3, MRC2, RAG1, ANKRD11, COL21A1, RNF125, ABCA3, TNFRSF21, PEX5L, SLC25A35, COX20, CCDC169, SP2, PLEKHH3, NCAM2, SVEP1, CNTRL, DNMT3B, CFAP418, SLC30A10, PCK2,
ERMAP, SMPDL3B, KIF7, ATP8B1, SPTB, AREG, PHKA2, CRACR2A, RNF123, HGSNAT, TPR, SLC25A12, ASAH2, ZFHX3, THAP6, NOXA1, CCDC68, ATAD5, H2BC26, WWC2, PAIP2B, ANK1, SIRT5, SEPSECS, LIPT1,
NDUFA5, SNCA, SPATA31C2, IMMP1L, ARVCF, SCAND3, NUP62CL, TRA2A, LRP6, ZNF677, ZDHHC21, TGFB3, SCLY, SAMD4A, PREPL, IRAK1BP1, ZNF780B, SASS6, LMBRD2, GUF1, EPSTI1, TEX46, OR2G6, SRPK3, AARSD1,
POLE, C6orf163, PCM1, GPCPD1, HECW2, MUC1, DAAM1, GSE1, MEX3B

Gene list: GSE131649 6 V 10 HEMIN HUMAN
Study: GSE131649
